Gene list: CPC003 HCC515 24H-trichostatin a-10.0
Species: Homo sapiens
Database: Enrichr library LINCS L1000 Chem Pert
Set type: genes differentially expressed after treatment with a drug or compound
Resource: https://clue.io/

Up-regulated or higher (136):
ABCC6, ACAA2, ACAT2, ACKR4, ACOX1, ADRA1A, AHCYL2, AIMP1, AIRIM, AKR1C2, ALDH7A1, ALG8, ANGEL2, ANKRA2, ANKRD26, AP3B1, APBB2, APMAP, APOE, ARHGAP28, ARID1A, ATP6AP2, ATP6V0A2, ATXN2L, BCL7C,
BEST2, BHMT2, BRIP1, CA12, CACNA1D, CASQ2, CAST, CCKBR, CCNA1, CCNA2, CCND1, CCND2, CCT6A, CD44, CDC14A, CDC14B, CDKN2A, CDS2, CHERP, CIB2, CLDN18, COL1A1, COL6A3, COPS7B, COPS8,
CRH, CRISP1, DHRS12, DICER1, DLEC1, DNMT3L, DPT, DRD1, DSG2, DST, EI24, ELK1, EMG1, EPB41L1, ERBB3, ETV2, FAM234B, FNDC3B, FRS2, FZR1, GADD45A, GALR2, GBE1, GHR, GNAI3,
GOLGA1, GSK3A, GTF2E2, H1-10, H2AX, HLA-DRA, HLA-F-AS1, HMOX2, HSPH1, HTR5A, IER3, IGHM, IL16, ITGA10, ITGB3, ITGB4, KATNA1, KCNJ5, LMO4, MAMLD1, MAP2K2, MAP3K4, MARS1, MEIS3P1, MRPS12,
NAXD, NBR1, NCR3, NEU2, NOTCH1, NPAS1, NR2F6, NSG2, PAGR1, PDE3B, PGM1, PMPCA, PNLIPRP2, PRKX, PROS1, PSMD10, PTPRC, RARB, RIPOR1, RRAGA, ST3GAL6, TAF1A, TAF9B, TGFB2, TM4SF1,
TMEM230, TRIM2, VCAM1, WIPI1, XK, ZKSCAN4, ZNF586, ZNF816, ZNF821, ZNF862, ZNF91

Down-regulated or lower (228):
CHL1, PLXNA1, ASMT, AURKA, DUSP3, JPT2, CLDN9, RFX5, DEGS1, CAD, UBE2L6, HBB, BCL6, COA1, ZSCAN16, CLCNKB, EED, AP1M2, SPTAN1, PSMC6, CHD3, BIN1, FAM149B1, ADAMTS9, ZZEF1,
ACTB, HAMP, PUF60, ASGR1, USP7, FRAT2, ARMC8, CDHR5, GPR25, CALML3, ACTR2, ZRSR2, PSME2, GFI1B, BAD, DDR1, EPRS1, GMIP, ENOPH1, DNAJC4, ASIC2, ASPN, PCM1, FUBP1, ATP6V0A4,
DRAM1, CALM1, ETF1, RAB3GAP1, GCNT1, CNOT7, CEP76, C2CD2, CRYZ, DUSP4, ACTN2, HEG1, IFNA14, FRAT1, ATRAID, CD47, GABRR2, GATA3, TRAM2, GAD2, CDKL5, B3GALT1, APAF1, AMD1, FTSJ1,
GPLD1, TIMM17B, CD207, GTF2A1, NRG1, RPN1, AMH, CDH18, ELK4, ANKRD27, DMAC2L, CYP2A7P1, ASB1, BCLAF1, TAFAZZIN, ASNS, PUM2, DNAJC6, ELMO1, FOLH1, ADD3, ANKRD36BP2, FAM120A, ZNF839, ERAP1,
COL11A1, H2AC8, DOK4, CTRL, LINC01565, PIGB, GLRX, APPBP2, ZPBP, SHB, CIRBP, CD81, ANXA11, DSP, BABAM2, PRDX6, RFC2, DSCC1, BCR, LSR, CCL5, FAM13A, ZC2HC1C, ADAM5, GPAA1,
WIPF2, NENF, GHITM, SH3BP5, ATP5MJ, EIF4A1, IKBKE, HHEX, GORASP2, RPL18, NIPSNAP1, DPYD, STAT5B, CALU, CD84, CACNA1I, AKT3, TCERG1, GRK3, ARID4B, FGF18, BMP7, CLOCK, XBP1, UTP25,
CEP83, HLA-DMA, JMJD6, ZNHIT1, HSD17B11, ARID5B, BICD2, CES3, ZSCAN12, CYB561D2, POLR1HASP, GUCY1A2, WASF3, SKIC2, LINC00574, COL5A1, DCK, FGFR2, CHRNA4, EHBP1, ZP2, CLN3, ADCY1, CLDN7, CDC16,
SMNDC1, FERMT2, AKR1C1, VPS72, PDE4DIP, CASKIN2, ARHGDIB, CNN3, CYTH1, ZNF93, POLD4, ARHGEF40, DENR, CHD7, GPATCH3, ANKRD2, GABRG2, ADGRA2, SGF29, ZNRF4, BTN3A1, KNG1, ACTR5, COL19A1, DLX4,
COL16A1, MVB12B, KDELR2, ZYX, CDV3, BLK, ATP9A, KIF14, HROB, CACNG2, F3, EHMT1, CACNB1, CAMK2G, DDOST, NR1H2, OXCT1, CCDC81, PHKB, DNAH17, AASDHPPT, CISD1, ADGRE3, TUBB6, COL10A1,
DAXX, ALX3, GALE
